Organism: Homo sapiens
Source: Enrichr library RNAseq Automatic GEO Signatures Human
Set type: genes differentially expressed between conditions of a GEO RNA-seq study

Up-regulated or higher (250):
SET, RRS1, PROM1, IARS1, GINS4, RCC2, ERBB3, PAICS, CDC6, GINS2, RCC1, CECR2, SALL2, TICRR, CCNB1, STMN3, FZD7, ADD2, HHLA1, SLC39A14, CDCA2, NCAPH, KIF22, NLRP2, ATCAY,
CALB1, CNTNAP2, VCAN, LIN28B, MTHFD1, ZIC2, TMEM131L, CBS, NR6A1, CLDN6, SORBS1, RAN, PLCB3, HNRNPAB, SEMA6A, UTP4, SEPHS1, TARS1, CDH1, KIF15, FEN1, CRIPTO, KPNA2, PA2G4, NCAPG,
ETV4, DRAXIN, PCDH1, PUS7, FGFR1, EPHA1, NLGN4X, PIF1, NUSAP1, CD24, CYP2S1, CDC123, GNG4, JADE1, RPS26, NOP58, GMNN, HELLS, RAD54L, ORC1, SCGB3A2, DPYSL3, ATXN3, ILF2, NUCLEOLIN,
H2AZ1, CCT5, OLFM1, ENPP1, TOP2A, ZFP42, EIF4A1, CCNA2, DDX21, FGFBP3, CBX2, USP44, ETV1, BUB1B, WDR62, SPAG5, RIMS4, NEFM, MCM4, MCM3, CDC25A, XRCC6, F11R, KPNB1, TTK,
GPC4, JPH4, MYBL2, UCHL1, PARP1, SF3A3, PIM2, MCM10, PROSER1, FLT1, HMGA2, L1TD1, RFWD3, SINHCAF, MTHFD2, GINS1, SOX2, FKBP5, GARS1, GPC3, TUBB2B, NKAIN1, TCOF1, CDCA8, LIN28A,
PMM2, DUSP6, SALL1, SRSF2, SPRY4, CHAF1A, VASH2, SCNN1A, FOXM1, POU5F1, CDCA5, ATP1A2, TERF1, TP53, EIF5A, TPX2, RRM2, ERCC6L, CSE1L, GABRP, NLN, ZIC5, CEBPZ, ANKRD33B, ENAH,
MSH6, NDC80, ASNS, FANCD2, PRDM14, RND2, TRIM24, NUP205, KIF18B, CTPS1, UBE2C, IGF2BP1, DNMT3B, SLC1A5, SOX13, LRRK1, RANBP1, ZIC3, GNL3, CCNB2, SFPQ, NASP, PLK1, WDR43, AASS,
PSAT1, MAD2L1, HCN4, ARG2, PLA2G3, KIFC1, MCM7, NOP2, GART, MCM5, KIF2C, SALL4, CDC20, NOLC1, CCNJL, SFRP2, C13orf42, LMNB1, VRTN, LYAR, GABRB3, PIMREG, TUBA1B, GPATCH4, PPP2R2B,
EPCAM, NCAPG2, AURKA, BUB1, BEND4, MYBBP1A, NPM1, ESPL1, AURKB, CCT2, JARID2, SKA3, SACK1D, POLR3G, TPM3, KIF4A, PLP1, SNRPF, TACC3, BIRC5, ESRP1, ARID3B, UGP2, MCM6, HMGB3,
GPM6B, PODXL, THY1, TRIM71, MYCN, NOVA2, YARS1, KIF5A, HMGA1, ADAMTS19, RBPMS2, RIPOR2, SRSF1, HNRNPM, SSRP1, DPPA4, UNG, ALPL, GPR176, RRAS2, NES, FABP5, PHC1, HJURP, DLGAP5

Down-regulated or lower (250):
ABCA2 ABHD2 ABR ACSL1 ADAM9 ADAMTS15 ADAMTSL4 ADGRA2 AHNAK AHR ALDH1A1 ALDH1A3 AMFR ANGPTL4 APC APLP1 AQP1 ARHGEF17 ARHGEF3 ASAH1 ATP1B1 ATP2B2 B2M BACE2 BEST1
BHLHE40 BMF BMP6 BMP7 C1R C1S C4A C4B CA9 CADM4 CCDC80 CCND1 CCNO CDKN1C CFI CHD3 CHRNA3 CLIC6 CLSTN2 CNGB3 CNTN1 CNTN6 COL11A1 COL11A2 COL27A1
COL3A1 COL4A2 COL8A1 COL8A2 COL9A2 COLEC12 CPT1A CPXM2 CRIM1 CRPPA CRTAC1 CRYAB CSPG5 CST3 CTSB CTSD CYBRD1 CYP1B1 DAAM2 DCT DDR2 DHRS3 DKK3 DNAJC3 DUSP4
EFEMP1 EFR3B EGFR ELN EMP1 EMP2 ENPP2 EPAS1 FBN1 FKBP9 FLRT2 FLRT3 FRZB FSTL3 FZD6 GALNT10 GDPD5 GEM GNG11 GNS GPM6A GPNMB GPRC5A H6PD HMGCS2
HOMER2 HSD17B2 HTRA1 IGFBP5 IGFBP7 IL6ST INPP5K ITGA3 ITGAV ITGB4 ITGB8 ITIH5 ITM2B ITPRID2 KREMEN1 LAMB1 LAMP2 LAYN LBH LHFPL6 LIMCH1 LOXL1 LTBP1 LTBP3 MAB21L2
MAF MAN1C1 MAN2A2 MATN2 MEGF9 MEIS2 MET MFAP3L MFRP MITF MMP14 MTSS1 MXRA5 MXRA7 MYO7A MYOF MYRF NANOS1 NCCRP1 NDRG1 NEDD4L NELL2 NFIX NOG NPFFR1
NR2F1 NRBP2 NTRK2 OC90 OPCML PARM1 PAX6 PCBP4 PCDHGB6 PDGFC PDGFRB PGM5 PITPNA PLCE1 PLD5 PLEKHA2 PLEKHB1 PLIN2 PMEL PRDM16 PRNP PROS1 PRSS33 PTGDS PTK2B
PTP4A3 RAB27A RBP1 RELN RFTN1 RHOBTB3 RIN2 RLBP1 RNASE1 RP11-240B13.2 SARAF SCARB2 SCG5 SEMA3B SERPINA3 SERPINE3 SERPINF1 SESN3 SETD7 SFRP5 SGCD SLC16A14 SLC16A3 SLC22A8 SLC29A4
SLC2A1 SLC39A12 SLC40A1 SLC45A2 SLC4A4 SLC4A5 SLC5A3 SLC6A20 SLC7A6 SLIT3 SMOC2 SOX10 SOX6 SOX9 SPARC SPNS2 SPON2 ST3GAL4 STRIP2 SULF1 SYNPO TACC1 TBC1D9 TEX2 TFPI2
TIMP2 TIMP3 TMEM164 TMEM98 TNFRSF14 TPD52L1 TPP1 TPRN TRPM1 TRPM3 TSPAN10 TTC3 TTLL4 TTR TYR TYRP1 UNC13D UPK3B VEGFA VEPH1 VIM WFIKKN2 WLS WNT2B WWTR1

Gene list: H9 Embronic Hesc Rpe GSE127352 1
Study: GSE127352
